Panobinostat_NCI-H2347
Homo sapiens, Harmonizome dataset Tahoe Therapeutics Tahoe 100M Perturbation Atlas

Panobinostat perturbation in NCI-H2347 cell line (Tahoe Therapeutics)

Set type: drug perturbation
Association: gene-drug perturbation associations by differential expression of gene following drug perturbation
Measurement: gene expression by RNA-seq

Increased expression (100):
ZSWIM6, SMYD3, MYH9, UBE2E2, ARHGAP26, FTL, AKAP13, PLEC, HNRNPH1, PABPC1, TMSB10, ABTB2, LAMC2, NEDD4L, EXT1, MT2A, GPHN, XPR1, CNKSR3, TUFT1, SYT1, TOP2A, YWHAZ, HYCC1, LMNA,
WWC1, ARL15, MAPK8, APLP2, GMDS, TUSC3, MSN, TPD52, CALM2, RALGAPA2, ASAP1, LRBA, ANKRD28, EIF1, TMSB4X, SRPK2, TFDP2, MNAT1, PSD3, RPS23, FBXW7, HERC1, SBF2, STK24, TAOK3,
RUNX1, ELF3, ASPH, RAD51B, RPS19, ALCAM, RABGAP1L, GOLGA4, MYO10, AFF1, CMSS1, SPIDR, NOS1AP, HNRNPA1, PALM2AKAP2, VCL, RANBP17, CHD1, LCORL, ROBO1, LRRFIP2, PPP1R13B, RPS29, RPS6KA5, MITF,
TAF15, TAF1D, ARHGEF12, H1-4, EPS8, DST, LAMB3, RPS6, BMP2K, HIVEP3, ANKRD17, TTC3, NPM1, LRPPRC, FOXP1, RPL37, NONO, G0S2, LRRC1, PALLD, TNPO1, EVI5, NR3C2, ARIH1, TXNRD1

Decreased expression (100):
- FNDC3B (fibronectin type III domain containing 3B)
- HSP90B1 (heat shock protein 90 beta family member 1)
- HSP90AA1 (heat shock protein 90 alpha family class A member 1)
- ERO1A (endoplasmic reticulum oxidoreductase 1 alpha)
- GRB10 (growth factor receptor bound protein 10)
- NDRG1 (N-myc downstream regulated 1)
- IGFBP3 (insulin like growth factor binding protein 3)
- HSPA5 (heat shock protein family A (Hsp70) member 5)
- POTEF (POTE ankyrin domain family member F)
- LMO7 (LIM domain 7)
- FTH1 (ferritin heavy chain 1)
- ACTG1 (actin gamma 1)
- GBE1 (1,4-alpha-glucan branching enzyme 1)
- CALR (calreticulin)
- SMURF1 (SMAD specific E3 ubiquitin protein ligase 1)
- NPEPPS (aminopeptidase puromycin sensitive)
- NRIP1 (nuclear receptor interacting protein 1)
- TSC22D2 (TSC22 domain family member 2)
- SQSTM1 (sequestosome 1)
- LIMCH1 (LIM and calponin homology domains 1)
- AREG (amphiregulin)
- LDHA (lactate dehydrogenase A)
- FBXO32 (F-box protein 32)
- DYRK1A (dual specificity tyrosine phosphorylation regulated kinase 1A)
- PTMA (prothymosin alpha)
- SLC5A3 (solute carrier family 5 member 3)
- GAPDH (glyceraldehyde-3-phosphate dehydrogenase)
- SEC23A (SEC23 homolog A, COPII component)
- ITCH (itchy E3 ubiquitin protein ligase)
- MYOF (myoferlin)
- SAMD4A (sterile alpha motif domain containing 4A)
- KMT2E (lysine methyltransferase 2E (inactive))
- RYBP (RING1 and YY1 binding protein)
- P4HB (prolyl 4-hydroxylase subunit beta)
- PLOD2 (procollagen-lysine,2-oxoglutarate 5-dioxygenase 2)
- SLC38A1 (solute carrier family 38 member 1)
- RBM39 (RNA binding motif protein 39)
- CNOT2 (CCR4-NOT transcription complex subunit 2)
- ERRFI1 (ERBB receptor feedback inhibitor 1)
- ZNF292 (zinc finger protein 292)
- UBE2E1 (ubiquitin conjugating enzyme E2 E1)
- RBPJ (recombination signal binding protein for immunoglobulin kappa J region)
- STRN3 (striatin 3)
- ARRDC3 (arrestin domain containing 3)
- CXCL8 (C-X-C motif chemokine ligand 8)
- WDFY3 (WD repeat and FYVE domain containing 3)
- TFG (trafficking from ER to golgi regulator)
- CD109 (CD109 molecule)
- MAP4K5 (mitogen-activated protein kinase kinase kinase kinase 5)
- UBE2D3 (ubiquitin conjugating enzyme E2 D3)
- EFNA5 (ephrin A5)
- H1-0 (H1.0 linker histone)
- CLIP4 (CAP-Gly domain containing linker protein family member 4)
- FAM3C (FAM3 metabolism regulating signaling molecule C)
- GNAS (GNAS complex locus)
- PTPN12 (protein tyrosine phosphatase non-receptor type 12)
- ZFP36L1 (ZFP36 like 1 zinc finger CCCH-type)
- B4GALT5 (beta-1,4-galactosyltransferase 5)
- CDK17 (cyclin dependent kinase 17)
- NFKB1 (nuclear factor kappa B subunit 1)
- GARS1 (glycyl-tRNA synthetase 1)
- TLK2 (tousled like kinase 2)
- SENP6 (SUMO specific peptidase 6)
- CD2AP (CD2 associated protein)
- PARP14 (poly(ADP-ribose) polymerase family member 14)
- NCOA2 (nuclear receptor coactivator 2)
- MX1 (MX dynamin like GTPase 1)
- ANXA2 (annexin A2)
- MRPS6 (mitochondrial ribosomal protein S6)
- MYO6 (myosin VI)
- LPP (LIM domain containing preferred translocation partner in lipoma)
- OAS3 (2'-5'-oligoadenylate synthetase 3)
- BHLHE40 (basic helix-loop-helix family member e40)
- ABCA1 (ATP binding cassette subfamily A member 1)
- KLF7 (KLF transcription factor 7)
- SPATS2L (spermatogenesis associated serine rich 2 like)
- ADAM9 (ADAM metallopeptidase domain 9)
- UBA6 (ubiquitin like modifier activating enzyme 6)
- PTK2 (protein tyrosine kinase 2)
- PLSCR1 (phospholipid scramblase 1)
- F3 (coagulation factor III, tissue factor)
- SREK1 (splicing regulatory glutamic acid and lysine rich protein 1)
- NRP1 (neuropilin 1)
- YAP1 (Yes1 associated transcriptional regulator)
- CDCP1 (CUB domain containing protein 1)
- SNX9 (sorting nexin 9)
- RNASE3 (ribonuclease A family member 3)
- SEMA3A (semaphorin 3A)
- OCLN (occludin)
- RALGPS2 (Ral GEF with PH domain and SH3 binding motif 2)
- CDC73 (cell division cycle 73)
- CCND1 (cyclin D1)
- JUP (junction plakoglobin)
- BCAR3 (BCAR3 adaptor protein, NSP family member)
- WASF2 (WASP family member 2)
- CDK2AP2 (cyclin dependent kinase 2 associated protein 2)
- RASA2 (RAS p21 protein activator 2)
- WAC (WW domain containing adaptor with coiled-coil)
- DSG2 (desmoglein 2)
- COPA (coat protein complex I subunit alpha)
